GSE220520_3_v_4_ethanol_mouse
Mus musculus (genes given as human orthologs), Harmonizome dataset RummaGEO Drug Perturbation Signatures

wild type pair fed replicate liver strain c57bl/6 sex male vs fat1+/ etoh lps replicate liver strain c57bl/6 sex male (RummaGEO, )

Study: GSE220520
Link: https://rummageo.com/term-search?q=GSE220520
Set type: drug perturbation
Association: gene-drug perturbation associations by differential expression of gene following drug perturbation
Measurement: gene expression by RNA-seq

Increased expression (822):
AAAS, ABCA1, ABCF2, ACOD1, ACOX2, ACP3, ACVR1B, ADAMTS1, ADAMTS4, ADORA1, ADPRH, ADRB2, AEN, AFDN, AFF4, AGAP1, AGTR1, AIFM2, AK6, AKAP12, AKIRIN1, ALDH3A1, ALDH3B1, ALKBH6, ALPK1,
ANKRD2, APAF1, APCS, APOBEC3H, ARF4, ARF6, ARFIP1, ARFIP2, ARHGAP1, ARHGEF10L, ARL15, ARL2, ARL2BP, ARL6, ARL8A, ARPC1B, ARPC3, ARPIN, ASNS, ASPRV1, ATG16L2, ATP2A2, ATP6V0A1, ATP6V0C, ATP6V0E1,
ATP6V1D, ATP6V1G1, B3GALT1, B4GALT1, B9D2, BARX2, BCL10, BCO1, BIRC2, BLCAP, BLZF1, BMI1, BMPER, BOLA2B, BRIP1, BRIX1, BRPF3, C14orf119, C18orf54, C1orf122, C1orf226, C21orf91, C8orf76, CA4, CAAP1,
CALR, CAMTA2, CAP1, CAPG, CAPZB, CARHSP1, CASKIN2, CASZ1, CBLB, CCDC120, CCDC122, CCDC125, CCDC86, CCDC88B, CCL5, CCNG1, CCP110, CCR1, CCT3, CD14, CD274, CD2AP, CD2BP2, CD300LF, CD302,
CD47, CD63, CD9, CD93, CDA, CDC25A, CDIPT, CDK16, CDK2AP1, CDKN1A, CEBPD, CELSR3, CERK, CERKL, CFAP300, CFAP69, CFB, CFL1, CH25H, CHI3L1, CHMP2B, CHMP4B, CIAPIN1, CIC, CIDEC,
CLBA1, CLCF1, CLDN2, CLEC4D, CLEC4E, CLTB, CLTC, COL4A1, COPG1, COQ7, COQ8B, COXFA4L3, CP, CPB2, CPNE8, CREB3L1, CRELD2, CRISPLD2, CRLF2, CRTC3, CRY1, CRYBB3, CSF3, CSNK1E, CSTB,
CTDNEP1, CTPS1, CTSL, CTTN, CUL1, CXCL9, CYB561, CYP11B2, CYP1B1, DAP, DBN1, DCAF5, DDA1, DDIT3, DDX1, DDX19B, DDX28, DDX39A, DDX39B, DENND2B, DENND5A, DESI2, DIABLO, DLGAP2, DNAH2,
DNAJA2, DNAJB11, DNAJB5, DNAJC10, DNAJC12, DNAJC3, DNHD1, DNMT1, DONSON, DOT1L, DPEP2, DPEP3, DPH3, DPH5, DPP9, DSTN, EBNA1BP2, EDA2R, EDEM3, EFTUD2, EIF2AK3, EIF2B2, EIF2S1, EIF4A1, EIF4E,
EIF4G3, EIF6, ELL, ENC1, ENPP4, EPB41, EPN2, ERC1, ERH, ETF1, ETFBKMT, ETS2, ETV3, EXOSC9, EYA3, FAAP20, FABP12, FABP4, FAM135A, FAM187B, FAM199X, FARSB, FBXO28, FBXW11, FBXW9,
FCAMR, FCF1, FGA, FGB, FGF23, FGG, FGL1, FHL3, FKBP1A, FLAD1, FLOT1, FLOT2, FLYWCH1, FNDC3B, FOSL1, FOSL2, FOXP4, FPR2, FSTL3, FTH1, FYB2, GADD45G, GAN, GARS1, GAS2L1,
GAS6, GATA6, GDAP1L1, GDE1, GFPT2, GJA1, GJB2, GLA, GLIPR2, GNA13, GNB1, GNL2, GNL3L, GOLT1B, GPATCH4, GPM6B, GPN2, GPR107, GPR35, GPR39, GPRC5B, GPX3, GRINA, GRIPAP1, GRN,
GSDMD, GSK3A, GSTCD, GTF2A2, GTF2F1, GTF2IRD1, GTF3C6, HARS1, HDC, HEATR1, HEXIM1, HIF1A, HMCES, HNRNPL, HP, HPRT1, HPX, HSPB7, IBTK, ICAM1, IER3, IFITM5, IFRD1, IGDCC4, IGF2BP1,
IK, IKBKE, IL10, IL13RA1, IL17RA, IL18BP, IL1R1, IL1R2, IL1RN, IL36G, INHBB, INSC, INTS5, INTS7, IQCK, IRAK2, IRAK3, IRF7, ISG15, ISYNA1, ITGA7, ITIH3, ITIH4, ITPA, KANSL2,
KCNE4, KCNJ8, KCNT2, KCTD17, KCTD19, KCTD3, KDM4A, KLF6, KLHDC10, KLHDC4, KLHL2, KRAS, KRCC1, KRT18, LAMA5, LBHD1, LBP, LCN2, LDHA, LENG9, LEPROTL1, LIMK1, LIN28A, LITAF, LMO4,
LNX2, LOX, LRFN3, LRG1, LRIG2, LRRC59, LSG1, LTB4R, LTBR, LTV1, LYSMD3, MAD2L2, MADCAM1, MAK16, MAN2A1, MANF, MAP3K14, MAP3K6, MAP3K8, MAP4K4, MAP7D1, MAPK13, MAPK7, MAPK8IP3, MAPKAPK2,
MARCHF5, MARVELD3, MAST1, MAST2, MAT1A, MBD6, MBTPS2, MCTP2, MDM2, MED10, MED24, MEGF8, METTL1, MGAT5, MIER2, MIGA1, MKNK1, MMADHC, MMP9, MOB3C, MON1A, MORF4L2, MPG, MRAP, MRPL17,
MRPL54, MRPL57, MRTFA, MSRB3, MT3, MTHFR, MTNR1B, MVP, MXD1, MXD3, MYD88, MYO16, MYO7B, NAA20, NAA25, NACC1, NAP1L1, NARS1, NASP, NEK6, NEK7, NEK9, NEMF, NFIL3, NFKBIA,
NFKBIB, NFKBIE, NFKBIZ, NGDN, NIP7, NIPA2, NKX3-1, NLRP12, NMT1, NNMT, NOL12, NOP58, NOS1AP, NOS3, NPNT, NRG4, NSRP1, NT5C1A, NT5C3B, NUBP1, NUDT5, NUMBL, NUP205, NUP98, NUPR1,
NUS1, OCSTAMP, OLR1, OR10J5, ORM1, ORMDL3, OSBPL10, OSBPL11, OSMR, PAK4, PALM2AKAP2, PAWR, PBDC1, PBX3, PBXIP1, PCM1, PCSK5, PDCD6IP, PDE12, PDHX, PDK3, PDSS1, PDZRN3, PELO, PFN1,
PGLYRP1, PGM1, PGM3, PGS1, PHACTR4, PHF20L1, PHF5A, PHLDA3, PICALM, PIGA, PIN1, PKM, PLA2G12B, PLAA, PLAC8, PLAUR, PLD1, PLEC, PLIN2, PLIN4, PLPP5, PLRG1, PNO1, PNP, POLR1E,
POLR3D, PPFIA1, PPM1G, PPM1L, PPP1R14B, PPP2CB, PPP2R2A, PPP2R5B, PRDM4, PRG4, PRKAR1A, PRKX, PRMT1, PROCR, PROS1, PRPF31, PRPF38A, PRSS16, PSAT1, PSMA4, PSMA7, PSMB10, PSMB2, PSMB3, PSMB4,
PSMB5, PSMB8, PSMC2, PSMC3, PSMC4, PSMC5, PSMD10, PSMD13, PSMD14, PSMD4, PSMD8, PSME1, PSTPIP1, PTBP1, PTK2, PTPN11, PTPN12, PTPN2, PTPN21, PTRH1, PUS3, QSOX1, QSOX2, R3HCC1L, RAB20,
RAB34, RAB35, RAB44, RAB5C, RABEPK, RAD17, RAD23B, RALGAPA2, RAPH1, RASD1, RASL10B, RASSF1, RBM3, RBPMS, RCAN2, RCE1, RDH13, RGCC, RGS14, RHBDD2, RHBDF2, RHNO1, RIC8A, RIOK3, RLF,
RLIM, RNF149, RNF185, RNF25, ROR1, RPAP3, RPL27, RPN1, RRAS, RRP12, RTL9, RTN4RL2, RUBCNL, RUNX1, S100A11, S100A8, S100A9, S1PR2, SAA4, SACK1A, SACK1G, SAMD4B, SAP30BP, SBNO2, SCAMP5,
SCARA5, SCN8A, SCRG1, SCRIB, SCYL2, SDCBP, SDE2, SDSL, SEC13, SEC61A2, SEC61G, SECISBP2, SELENOS, SEMA3A, SEMA4C, SEMA6B, SENP3, SERGEF, SERPINA10, SF3B3, SFI1, SFTPD, SH3PXD2B, SHISA5, SHKBP1,
SIN3B, SKAP2, SLAMF9, SLC10A3, SLC11A2, SLC12A4, SLC13A5, SLC16A1, SLC16A6, SLC25A51, SLC30A5, SLC35B1, SLC35F6, SLC37A1, SLC39A10, SLC39A14, SLC41A1, SLC41A2, SLC52A2, SLC6A8, SLPI, SLX4, SMG5, SMIM3, SMIM45,
SNRNP40, SNRPA1, SNW1, SNX10, SNX11, SNX7, SOCS1, SOCS3, SOD2, SOX9, SPATS2, SPCS2, SPECC1, SPMIP2, SPMIP3, SPNS1, SPON1, SPPL2A, SPRYD7, SPSB3, SPTLC2, SRC, SRF, SRGN, SRP19,
SSU72, SSX2IP, STAM2, STAT3, STEAP1, STEAP4, STIMATE, STRBP, STRN4, STT3B, STX18, STXBP2, SUCO, SUSD1, SYBU, SYNPO, SYS1, SYT11, SYT12, TAB2, TACC1, TACC2, TAF2, TAF9B, TANC2,
TANK, TAOK2, TAPBP, TATDN2, TAX1BP3, TBC1D10B, TBC1D24, TBCB, TBL1XR1, TBL2, TCIRG1, TDG, TENM1, TFE3, TGM2, THBD, THBS1, THPO, TIFA, TIMM10B, TIMP1, TIMP4, TIPIN, TLE3, TM9SF4,
TMBIM4, TMED4, TMED5, TMED7, TMED9, TMEM119, TMEM120A, TMEM128, TMEM154, TMEM167A, TMEM181, TMEM258, TMEM62, TMEM82, TMEM87B, TMEM9B, TMPRSS2, TMSB10, TNFAIP3, TNFRSF12A, TNFRSF1A, TNFRSF1B, TNFRSF9, TNIP2, TOMM20,
TP63, TPCN2, TPD52, TPGS1, TPM3, TPM4, TRAF3, TRAF7, TREM1, TRIM3, TRIP6, TRMU, TRPM8, TSEN54, TSLIG1, TSLIG3A, TSPAN4, TSPO, TSR3, TTC1, TTPAL, TUBB4B, TUBB6, TWF1, TXN,
UBAP1, UBD, UBE2J1, UBE2M, UBE2Q1, UBE2S, UBR5, UBTD1, UFD1, UNG, UPF2, UPP1, VAMP5, VARS1, VASP, VCAN, VMP1, VPS26C, VPS37C, VTA1, VWA2, VXN, WARS1, WDR1, XBP1,
XPNPEP1, XPO4, XTBD1, YARS1, YRDC, ZBTB21, ZBTB37, ZBTB7C, ZC3H12A, ZC3H13, ZC3H7A, ZCCHC9, ZDHHC13, ZDHHC3, ZMAT3, ZNF106, ZNF512B, ZNF513, ZNF598, ZNF750, ZNRF1, ZSWIM4

Decreased expression (956):
THRB AARD TTC39C NAA35 DUT WDR86 HSD3B7 NGFR ABTB3 TNFRSF19 ALDH5A1 GAMT PPP2R5D SETDB1 PAPLN BDH1 LIPA IZUMO4 EN2 AZIN1 CDH2 SPATA22 TMPRSS6 C2orf68 PPDPF
RILP KCTD2 BRI3 SMC1A STAP1 KCNJ16 CEP70 IFT140 KANK2 SHMT1 SLC10A1 NIT2 PANK1 MMUT TMEM184A MACROD1 SERPIND1 CIT HEMK1 SUDS3 ZNF706 BRI3BP MCC MAN1A1 CDKN1C
ABCB11 NTM PRELP NSMCE4A PTMS CLCN2 HAO2 KIF1B FBXO3 MRC1 ADGRA3 DLC1 ANGPTL3 FZD8 TLCD2 ALDH2 CPQ PRPF8 ITGAD PYGL CEP68 DBP SEC14L2 EPB41L4B HAAO
USHBP1 SDHA SYNE2 COL4A3 ABCC6 N4BP2L1 PGAP1 NOTUM CD82 COL24A1 DMAC2 SLC25A13 NIPSNAP1 LRRC4C HAO1 CYP4X1 COASY GPRC5C DLAT SCRN2 PPP1R9A MRPL14 RAB5B CCS TMEM204
TPRKB HSD17B11 SMPDL3A CMTM6 RNF5 EHD3 PLA2G15 STARD9 STAG2 MCEE ATP11C NTN3 ANKH ARHGAP12 PTK2B LRP4 GCDH NUDT2 ABHD14A GLUL EFEMP1 ARRDC3 IDH1 DPP4 TMEM14A
PTPRB MPPED1 FKBP9 SAR1B PARD3 ZDHHC14 MTHFD1 ALDH4A1 CYS1 TTR CD207 OMA1 GPLD1 TGFBI SBK1 OR51F1 MAP3K4 FAH GPD1L HDAC11 SMARCD2 TSPAN15 NDUFS1 HACD4 TBC1D10A
GCLM IFT172 SLC1A2 CEP250 SNED1 RNASEH2C RRAGD TMEM273 FGFRL1 GATB DENND2A ACSM1 NPC1 RAB14 PKP4 HSD11B1 UBE2H SMS GM2A TST PRLR GPRIN3 PPP1R37 ITGA1 PGRMC1
ASGR2 ORMDL1 DECR2 LAMA1 RBM24 SLC27A2 GPR12 SLC67A1 ABAT SERPINF1 TTC21B RXFP3 TBC1D2B SLC16A2 CDX4 F8 MTIF3 JMJD8 ASAH2 SARDH C1QTNF2 MBLAC2 DHRS3 WDFY2 RETREG3
BRD3 MTX3 MOB3B MYO1E CYGB CYB5B RNF167 SMIM10L1 XYLB ETNPPL PRXL2A HEXB ELOVL5 ARVCF GLUD1 CYP46A1 KLHL23 CLEC4G RAB17 TMEM35B AHSG CD1D SLC27A5 SIAE UMPS
PTDSS1 UGP2 GRIK5 SLC38A3 PGGHG TK1 ABCB6 NRXN2 OTUD1 PAH FAAH SLC35B2 BCO2 NECTIN3 AIFM3 PXMP2 AMDHD2 NCMAP CYP4V2 CENPX HAUS4 IVD NADK PGM5 ARMH2
ABCC3 PCBD1 PIEZO2 FGGY SEPTIN4 METTL26 C2CD2 ELL3 F9 APOC4 SFXN5 C2orf81 STBD1 FBXO21 IQGAP2 FECH CCL27 TENT5C CRYZ DAPK2 ALAD IFT46 DSPP POLG CDH18
ACO1 AGL F13B PKLR CCND1 SERPINA6 OXLD1 GCKR FADS3 DDAH1 AADAT ABHD14B PLPP3 PITPNM2 AKR7A2 AMACR FDX1 AGMO SERPINC1 TMEM205 CCDC107 SYCE2 GLO1 PTGER2 SESN1
GNE KCNAB2 SNX21 GOT2 EEF2K AGMAT ACSM5 RPP40 TCN2 AARS2 RCN3 SMPD2 AWAT2 SLC12A9 NREP COPG2 GPHN HSD17B8 SFT2D2 ATP23 CYB5R3 LACTB2 CISD1 MYORG PLSCR4
SUGCT ZRANB3 TCEA3 P2RY1 IL1RAP MPC1 CDS2 DNAJC28 EIF4EBP2 CD164 PLEKHA6 TTLL10 GABARAPL1 STAT5B IRX1 DHRS7 SLC16A12 ERBB4 TAOK3 TMEM131L LRIT1 HPD PRODH2 HADH NDUFAF1
COLEC11 TIMCC SAP18 PCCA MTARC2 NPR2 CBX2 ALDH6A1 MYH11 MRNIP MMP15 ATL3 MSRB2 IDS TAGLN HARS2 PTGR3 PTK6 PPM1B PAX5 CERT1 OCIAD2 PIGR PMF1 XKR8
ECHS1 TDP2 CYP2F1 ACOT13 ALB FAM47E RDH10 AQP9 ABCC9 ISOC1 FABP7 MCCC2 GUCY1A1 DHDH SMAD7 FYCO1 OTC RMDN2 GPT ETFRF1 GSTZ1 TXNDC16 TBC1D9B TBC1D32 MROH7
HPGD COQ9 PRR36 LRRC3 GAS1 FMO1 BBOX1 TAFAZZIN MBL2 SHANK2 ECHDC3 EXD2 TZMP1 GCH1 H2AZ2 ALS2 PRODH DHFR SEMA3D ZNF454 COLEC12 TLCD1 RNF13 MLXIPL SRGAP3
RNF208 SPC24 MIP F7 ABCG8 PRPSAP2 LRP3 CYB5A PRDX4 SLC25A10 ARHGEF37 RETREG2 KLB CPT1A GJB1 SSBP3 RGS16 AAGAB SLC2A2 DSG2 LZTR1 KIAA0319 MPDZ HCFC1R1 DGKZ
LACTB FAM219B EIF4B LRRC56 GANC CYP2E1 C19orf12 MPLKIP MKLN1 A1CF CA3 DCAF11 PRPS2 SELENOP AZGP1 CREG1 HYKK SCRN3 ACTR6 PRKAG2 ACP6 STRADB RDM1 PTH1R CD99L2
ETFA SULT1A1 ACAD10 HIBADH COL18A1 NDC1 ZNF385B HSPD1 IDH2 PCCB VPS9D1 SORCS3 CS BMP5 RTN4IP1 CHDH VSIG4 PKP3 ZNF385C RBP4 COG5 SLC17A4 UMAD1 TRUB1 POLG2
NFIX PTGR2 PTCD3 USF2 ALK HMGCS2 HSD17B6 COA5 C16orf89 SPATA6L MYO6 GSTT1 ACY1 ILK ARHGAP19 TTL PRKRA PPARGC1B AMT USP40 ITPR2 GYS2 PRKCZ PRDX5 SORD
CA1 NGEF TRPC3 MPZL2 APOE IGFBP2 OCLN MTERF2 TREM2 THNSL2 KLC4 DCLK3 NHSL3 CFAP20 PECR ABCB10 CCDC3 WRN MRPS35 MCCC1 ZFAND1 ABTB1 NR1D1 CIB2 HDAC6
RHPN2 ABHD18 SLC16A10 FN3K CADM3 RXRG OLFML1 BLTP2 PLSCR2 APOA2 GCAT SPAG7 MFSD1 NDUFAF6 SKP1 SNX2 KAT2B ADCY5 S100A10 PXDC1 PSD3 TERT ULK2 ACAA2 LCN8
WDTC1 ACSL5 ACOT12 SCNN1A MAPT SLC39A8 PDE4C BTBD2 MROH2A PAMR1 FAM89A SDR42E1 LIN7A ASPDH DYNLT3 DHTKD1 RDH16 GRIA1 ALDH7A1 CYP27A1 MYLK CAB39L DNPH1 PEX26 PAPSS2
DPYD TFF3 ZFHX4 CCNY BPHL ITGA8 NRXN1 PROC RECQL4 PHKA2 DOCK8 COLEC10 WDR11 UPP2 LAMP2 SLC35E2B SGPP2 ACSS3 PCSK6 TLN2 SLCO1B3 KLHL13 GCHFR MIPEP CD5L
DQX1 FAM149B1 ECM1 SURF1 CA5A RBP1 CYP19A1 SLC9A9 HP1BP3 SLC25A21 SIGMAR1 MADD RDX NTHL1 XPC PAOX EMC9 AADAC CCT4 HOMER2 ABCC2 AQP8 LRIT2 POGLUT3 NADK2
RABEP1 MOSPD2 STARD5 SUCNR1 C20orf173 ITGB5 TPCN1 PDLIM5 CA8 GZF1 TCF7 SSPN KCNA2 SIRT3 UGT3A1 ADAMTS13 PIGB ACAA1 DYNLL2 NXPE2 CD300LG RIDA FMC1 WWP1 BCS1L
GPR155 ASCC1 MAN2A2 BLOC1S5 ING4 NUCB1 OR2H2 CTSH TCF21 CDADC1 SRPX2 SRD5A2 BCHE GRSF1 ABCD1 NRN1 CNNM3 FMO3 MYL9 SNX14 PIPOX ACADSB CNP RELN IGFALS
ITM2B WSCD1 ISOC2 TMEM50A SLC6A13 SOX5 D2HGDH SGMS2 TTC28 KCNN1 AQP11 PWWP3A ARL6IP1 NOX4 CARD6 BKGD SEPHS2 C1orf210 POSTN SYT1 RHOBTB2 TPK1 LECT2 NDFIP1 CCDC30
COL14A1 UBE2R2 MGLL MTHFS FAM193B ASTN2 TOM1L2 KDM1B RARRES1 L2HGDH LDB2 TARS3 PEX10 TFCP2L1 MTSS2 TAFA1 HINT3 PTER ARSB STARD8 RWDD3 SIRT7 LRAT TMEM220 SNTG2
APBA2 ZKSCAN4 ATOSA AJAP1 MTRFR C8G CROCC DNAH5 MARCHF8 ECE1 PRKD3 CLMN HIBCH MSH3 EPM2A APOC1 FBLN5 ZDHHC9 PRKG1 MPC2 ARHGEF9 PRNP STX17 ATG3 SERF1B
SUCLG1 ADGRL1 ACY3 SLC22A7 ROPN1L ASPNAT METTL17 GSTO1 FAM8A1 AK2 ACSL1 C5 GRB7 MYCBP2 GHRL PCBD2 SEPSECS SLC38A4 TGFBRAP1 FABP1 ETAA1 ABCD2 CFI LIPC MAGIX
PTPRS GALM BDNF MDFIC2 ARHGEF40 ART4 HEBP1 MAN2B1 FAM185A CES3 SLC16A11 SC5D SPATA2L SVIP AKR1D1 LYPLA1 ELOVL2 GCSH SOD1 DAGLB C12orf57 CARNMT1 SETD3 SMARCAL1 FIGN
NME3 SLC29A1 HRG RGN TMTC4 MASP2 HGFAC PM20D1 NAALADL2 BANP COG4 AFMID HECTD3 HDHD2 CCDC85B GID4 CHN2 SLC27A6 MAOB PTTG1IP SUCLG2 FADS2 NPR3 PCYOX1 ROBO2
SRBD1 GPAT2 APLP2 GCGR CNST DAZL CDKL5 CHEK2 ARHGAP42 SLC10A5 HNRNPC ALDH9A1 C6 PDK2 PON1 KIAA0040 SYNE1 RNF141 MYH7B DMGDH SLC37A4 SH3BP5L TMBIM6 NQO2 FADS1
C14orf93 PTS SLC31A1 CLDN5 ANGPTL6 HEXA GALNT4 IFT70B REPIN1 SVIL SLC6A16 RNPEPL1 SDC2 RBL2 IAH1 MME GTF2I ICOS NME4 AGXT PHLPP1 SLC16A7 MGST3 KDSR SIRT5
APOM AFM KCNK10 HNMT SPAG4 PIERCE2 FOXO4 NDRG2 WFDC1 TM7SF2 CPN2 C4orf33 VKORC1 GSTK1 ANGPTL2 RASSF6 OR52H1 DPYS VIPR1 TXNL4B LIFR ENOX2 DEPTOR COQ8A SH2D4A
PROZ ADI1 ATP6V0D2 CWF19L1 NUDT13 NTN4 AUH RBPMS2 IDH3B KLKB1 ABHD2 FKBP4 RMDN1 SDR9C7 CTSF TMEM106B P2RY4 CEP15 PEX7 CMTM8 CTDSP1 AAMDC GGCX UQCC6 TPM2
EPOR C9orf152 GNPDA1 FXYD1 PAXX INMT
